Organism: Homo sapiens
Source: Enrichr library LINCS L1000 Chem Pert
Set type: genes differentially expressed after treatment with a drug or compound
Resource: https://clue.io/

Up-regulated or higher (118):
- DNAAF11 (dynein axonemal assembly factor 11)
- PCM1 (pericentriolar material 1)
- SNHG20 (small nucleolar RNA host gene 20)
- CETN2 (centrin 2)
- GFI1B (growth factor independent 1B transcriptional repressor)
- ZYX (zyxin)
- CAPN10 (calpain 10)
- AFM (afamin)
- SPP1 (secreted phosphoprotein 1)
- ATG12 (autophagy related 12)
- EPS8L1 (EPS8 signaling adaptor L1)
- CENPN (centromere protein N)
- CDC14B (cell division cycle 14B)
- ARL2BP (ARF like GTPase 2 binding protein)
- BID (BH3 interacting domain death agonist)
- ZNF443 (zinc finger protein 443)
- CACNB1 (calcium voltage-gated channel auxiliary subunit beta 1)
- MAP4K5 (mitogen-activated protein kinase kinase kinase kinase 5)
- AGRN (agrin)
- NEU2 (neuraminidase 2)
- ESR1 (estrogen receptor 1)
- CRB1 (crumbs cell polarity complex component 1)
- LBR (lamin B receptor)
- ZNF783 (zinc finger protein 783)
- ZNHIT2 (zinc finger HIT-type containing 2)
- ITGB3 (integrin subunit beta 3)
- BCL2 (BCL2 apoptosis regulator)
- PMP22 (peripheral myelin protein 22)
- CLN3 (CLN3 lysosomal/endosomal transmembrane protein, battenin)
- GRWD1 (glutamate rich WD repeat containing 1)
- MYO1F (myosin IF)
- INHBE (inhibin subunit beta E)
- ASAH1 (N-acylsphingosine amidohydrolase 1)
- PDE4DIP (phosphodiesterase 4D interacting protein)
- CAPN3 (calpain 3)
- GUF1 (GTP binding elongation factor GUF1)
- MFSD1 (major facilitator superfamily domain containing 1)
- NPR2 (natriuretic peptide receptor 2)
- DDX31 (DEAD-box helicase 31)
- KCNC3 (potassium voltage-gated channel subfamily C member 3)
- DLG3 (discs large MAGUK scaffold protein 3)
- CDK17 (cyclin dependent kinase 17)
- ATF1 (activating transcription factor 1)
- ALDH3B1 (aldehyde dehydrogenase 3 family member B1)
- DERA (deoxyribose-phosphate aldolase)
- NPRL2 (NPR2 like, GATOR1 complex subunit)
- CASP10 (caspase 10)
- DOCK6 (dedicator of cytokinesis 6)
- BLOC1S1 (biogenesis of lysosomal organelles complex 1 subunit 1)
- ZNHIT3 (zinc finger HIT-type containing 3)
- ARID4B (AT-rich interaction domain 4B)
- LMF2 (lipase maturation factor 2)
- ARHGAP26 (Rho GTPase activating protein 26)
- GFAP (glial fibrillary acidic protein)
- NR2F6 (nuclear receptor subfamily 2 group F member 6)
- ARFRP1 (ARF related protein 1)
- CDKN1C (cyclin dependent kinase inhibitor 1C)
- ZNF79 (zinc finger protein 79)
- NUBP2 (NUBP iron-sulfur cluster assembly factor 2, cytosolic)
- BLVRB (biliverdin reductase B)
- TMEM230 (transmembrane protein 230)
- ATG3 (autophagy related 3)
- KCTD5 (potassium channel tetramerization domain containing 5)
- DENND2D (DENN domain containing 2D)
- CCDC92 (coiled-coil domain containing 92)
- XK (X-linked Kx blood group antigen, Kell and VPS13A binding protein)
- EPB41L1 (erythrocyte membrane protein band 4.1 like 1)
- CIRBP (cold inducible RNA binding protein)
- CD207 (CD207 molecule)
- DR1 (down-regulator of transcription 1)
- HNRNPH3 (heterogeneous nuclear ribonucleoprotein H3)
- NFIL3 (nuclear factor, interleukin 3 regulated)
- CLDN7 (claudin 7)
- NRTN (neurturin)
- ANKRD12 (ankyrin repeat domain 12)
- EHD1 (EH domain containing 1)
- PNOC (prepronociceptin)
- DNTTIP2 (deoxynucleotidyltransferase terminal interacting protein 2)
- TBX10 (T-box transcription factor 10)
- RAB3GAP2 (RAB3 GTPase activating non-catalytic protein subunit 2)
- FAM234B (family with sequence similarity 234 member B)
- KIF20A (kinesin family member 20A)
- CAV1 (caveolin 1)
- ATP6V0E1 (ATPase H+ transporting V0 subunit e1)
- EIF4B (eukaryotic translation initiation factor 4B)
- ARHGAP22 (Rho GTPase activating protein 22)
- BMP15 (bone morphogenetic protein 15)
- HCN2 (hyperpolarization activated cyclic nucleotide gated potassium and sodium channel 2)
- AAGAB (alpha and gamma adaptin binding protein)
- CCR1 (C-C motif chemokine receptor 1)
- NR2E3 (nuclear receptor subfamily 2 group E member 3)
- ASMT (acetylserotonin O-methyltransferase)
- BFAR (bifunctional apoptosis regulator)
- HYMAI (hydatidiform mole associated and imprinted)
- CDK10 (cyclin dependent kinase 10)
- ZSCAN12 (zinc finger and SCAN domain containing 12)
- IDH1 (isocitrate dehydrogenase (NADP(+)) 1)
- BUB1 (BUB1 mitotic checkpoint serine/threonine kinase)
- ANK2 (ankyrin 2)
- HESX1 (HESX homeobox 1)
- BBS10 (Bardet-Biedl syndrome 10)
- CLN8 (CLN8 transmembrane ER and ERGIC protein)
- GAA (alpha glucosidase)
- APMAP (adipocyte plasma membrane associated protein)
- C6orf62 (chromosome 6 open reading frame 62)
- IMPDH1 (inosine monophosphate dehydrogenase 1)
- EP300 (EP300 lysine acetyltransferase)
- LPGAT1 (lysophosphatidylglycerol acyltransferase 1)
- ARHGEF17 (Rho guanine nucleotide exchange factor 17)
- PC (pyruvate carboxylase)
- EPS8 (EGFR pathway substrate 8, signaling adaptor)
- CLOCK (clock circadian regulator)
- ZNHIT6 (zinc finger HIT-type containing 6)
- CALU (calumenin)
- CASKIN2 (CASK interacting protein 2)
- NPBWR2 (neuropeptides B and W receptor 2)
- CD81 (CD81 molecule)
- CPNE6 (copine 6)

Down-regulated or lower (102):
ADCK2, AGO1, AK2, ALDH9A1, ALDOA, ARHGDIA, ARMH3, ASGR1, ATF5, ATP8B2, ATXN2L, BCKDHB, BECN1, BNIP3, C1RL, CACYBP, CAPRIN1, CCDC40, CCL22, CD33, CD3E, CD80, CDX4, CETN1, CHIC2,
CHRNA5, CIAPIN1, CLEC16A, CLEC1B, CLEC2B, COLGALT2, COPS8, CRCT1, CRYGC, CTNNAL1, DHFR, DHTKD1, DHX38, DNMT1, DOP1A, DYNLT3, EAF2, EGFR, EID1, ELAVL1, ESRRA, FBXO40, FNDC11, FYN, GABBR1,
GAPDH, GAR1, GATA3, GDPD5, GMFB, GMNN, GPD2, GPR65, GRIN1, GTPBP1, HERC4, HFE, IARS2, IDUA, IGF2BP2, IGF2R, IL22RA1, IL27RA, ITGB3BP, KIF5C, KLHL21, LAMP2, LCOR, LEPR, LSM14A,
MAPK13, NOTCH2, NR3C1, NR3C2, NRGN, NRXN2, NUDT7, PHC1, PI3, POU3F2, PRPF4, PSG3, PSMA7, SFRP1, SGCB, SLC25A13, SOX11, STMN1, TBPL1, TRPM3, TSPAN4, TUBB6, TXNRD1, USP7, WASHC3,
YRDC, ZNF407

Gene list: CPC006 NCIH1836 6H-m-3m3fbs-80.0
